Organism: Homo sapiens
Source: Enrichr library LINCS L1000 Chem Pert
Set type: genes differentially expressed after treatment with a drug or compound
Resource: https://clue.io/

Up-regulated or higher (31):
- ARHGAP28 (Rho GTPase activating protein 28)
- NAXD (NAD(P)HX dehydratase)
- NOTCH1 (notch receptor 1)
- GDI2 (GDP dissociation inhibitor 2)
- CBFA2T2 (CBFA2/RUNX1 partner transcriptional co-repressor 2)
- CD3E (CD3 epsilon subunit of T-cell receptor complex)
- DICER1 (dicer 1, ribonuclease III)
- FZD1 (frizzled class receptor 1)
- ABL1 (ABL proto-oncogene 1, non-receptor tyrosine kinase)
- CRISP1 (cysteine rich secretory protein 1)
- CACYBP (calcyclin binding protein)
- BATF (basic leucine zipper ATF-like transcription factor)
- CA12 (carbonic anhydrase 12)
- EDA (ectodysplasin A)
- APOE (apolipoprotein E)
- DSG2 (desmoglein 2)
- CRY2 (cryptochrome circadian regulator 2)
- POLE2 (DNA polymerase epsilon 2, accessory subunit)
- CCL25 (C-C motif chemokine ligand 25)
- ADH5 (alcohol dehydrogenase 5 (class III), chi polypeptide)
- AKR1C1 (aldo-keto reductase family 1 member C1)
- DCAF10 (DDB1 and CUL4 associated factor 10)
- CROCC (ciliary rootlet coiled-coil, rootletin)
- SOX11 (SRY-box transcription factor 11)
- MELK (maternal embryonic leucine zipper kinase)
- CEP83 (centrosomal protein 83)
- ASB4 (ankyrin repeat and SOCS box containing 4)
- COQ8A (coenzyme Q8A)
- MNAT1 (MNAT1 component of CDK activating kinase)
- RAC2 (Rac family small GTPase 2)
- MYRF (myelin regulatory factor)

Down-regulated or lower (11):
- HOXB8 (homeobox B8)
- HUNK (hormonally up-regulated Neu-associated kinase)
- IGFALS (insulin like growth factor binding protein acid labile subunit)
- ISL1 (ISL LIM homeobox 1)
- SYNRG (synergin gamma)
- ATP2A3 (ATPase sarcoplasmic/endoplasmic reticulum Ca2+ transporting 3)
- MARS1 (methionyl-tRNA synthetase 1)
- KCNJ12 (potassium inwardly rectifying channel subfamily J member 12)
- NR3C2 (nuclear receptor subfamily 3 group C member 2)
- PRPF18 (pre-mRNA processing factor 18)
- OGT (O-linked N-acetylglucosamine (GlcNAc) transferase)

Gene set: CPC013 HT29 6H-BRD-K45818044-10.0
